Gene list: Erdafitinib _HOP62
Species: Homo sapiens
Database: Harmonizome dataset Tahoe Therapeutics Tahoe 100M Perturbation Atlas
Description: Erdafitinib perturbation in HOP62 cell line (Tahoe Therapeutics)
Set type: drug perturbation
Association: gene-drug perturbation associations by differential expression of gene following drug perturbation
Measurement: gene expression by RNA-seq

Increased expression (100):
HSP90AB1 GAPDH MT2A NDRG1 ENO1 PLOD2 LDHA VIM RPL12 PABPC1 RPS12 RPS8 TIMP1 HSP90B1 ERRFI1 EIF1 HSP90AA1 RPLP1 RPL35A EEF2 STC1 MCL1 RPL11 NAP1L1 RPL23
FTL RPL30 RACK1 RPL37A CXCL8 RPS3 NPM1 COL6A3 HNRNPA1 SFTPA2 RPL26 RPS17 THBS1 RPL7 HSPA8 RPS19 RPL9 RPL31 PDIA6 ITGA2 TPT1 RPLP0 PGK1 PKM ANGPTL4
TMEM117 RPL37 RPS27A RPS20 LOC112694756 CD44 RPS13 RPS4X ATP2B1 YBX1 B2M IER3 EGR1 HSPD1 RPS2 GBE1 SET RPS27 BNIP3L RPL10A BHLHE40 PCBP2 FTH1 MT1E RPL19
PTP4A2 PDE10A BNIP3 DDIT4 SQSTM1 CALM2 RPL3 EEF1A1 CALM1 HIVEP2 SRRM2 RPS25 CENPF EEF1G TMED2 RPL15 RPS16 INTS6 KTN1 EEF1D NUP58 RPS6 PHLDA1 GLRX MYH9

Decreased expression (100):
- CDH13 (cadherin 13)
- FN1 (fibronectin 1)
- MYO10 (myosin X)
- COL6A1 (collagen type VI alpha 1 chain)
- KCNMA1 (potassium calcium-activated channel subfamily M alpha 1)
- COL5A1 (collagen type V alpha 1 chain)
- SIPA1L3 (signal induced proliferation associated 1 like 3)
- AHNAK (AHNAK nucleoprotein)
- GLIS3 (GLIS family zinc finger 3)
- IGF2 (insulin like growth factor 2)
- COL6A2 (collagen type VI alpha 2 chain)
- NAV1 (neuron navigator 1)
- VCL (vinculin)
- TANC2 (tetratricopeptide repeat, ankyrin repeat and coiled-coil containing 2)
- EXT1 (exostosin glycosyltransferase 1)
- TENM2 (teneurin transmembrane protein 2)
- SERPINE1 (serpin family E member 1)
- MAML3 (mastermind like transcriptional coactivator 3)
- ZBTB20 (zinc finger and BTB domain containing 20)
- HMGA2 (high mobility group AT-hook 2)
- FMN1 (formin 1)
- RRBP1 (ribosome binding protein 1)
- FNDC3B (fibronectin type III domain containing 3B)
- PRKCA (protein kinase C alpha)
- NALF1 (NALCN channel auxiliary factor 1)
- HSPA5 (heat shock protein family A (Hsp70) member 5)
- IL1RAPL1 (interleukin 1 receptor accessory protein like 1)
- PPFIBP1 (PPFIB scaffold protein 1)
- CLMP (CXADR like cell adhesion molecule)
- COL1A1 (collagen type I alpha 1 chain)
- PTK2 (protein tyrosine kinase 2)
- ACTG1 (actin gamma 1)
- PITPNC1 (phosphatidylinositol transfer protein cytoplasmic 1)
- DCBLD2 (discoidin, CUB and LCCL domain containing 2)
- TUBB6 (tubulin beta 6 class V)
- GRB10 (growth factor receptor bound protein 10)
- RAI14 (retinoic acid induced 14)
- GNB1 (G protein subunit beta 1)
- SUPT3H (SPT3 homolog, SAGA and STAGA complex component)
- PRELID2 (PRELI domain containing 2)
- MAP4 (microtubule associated protein 4)
- COL7A1 (collagen type VII alpha 1 chain)
- IGF1R (insulin like growth factor 1 receptor)
- SBF2 (SET binding factor 2)
- KCNQ5 (potassium voltage-gated channel subfamily Q member 5)
- KIAA1549L (KIAA1549 like)
- CUX1 (cut like homeobox 1)
- EFNA5 (ephrin A5)
- DIAPH2 (diaphanous related formin 2)
- MSN (moesin)
- TAS2R14 (taste 2 receptor member 14)
- TMSB10 (thymosin beta 10)
- RFX8 (regulatory factor X8)
- CCDC91 (coiled-coil domain containing 91)
- PTPN14 (protein tyrosine phosphatase non-receptor type 14)
- RAD51B (RAD51 paralog B)
- ERC1 (ELKS/RAB6-interacting/CAST family member 1)
- BRIP1 (BRCA1 interacting DNA helicase 1)
- APBB2 (amyloid beta precursor protein binding family B member 2)
- TNNC1 (troponin C1, slow skeletal and cardiac type)
- AGAP1 (ArfGAP with GTPase domain, ankyrin repeat and PH domain 1)
- UACA (uveal autoantigen with coiled-coil domains and ankyrin repeats)
- SDK1 (sidekick cell adhesion molecule 1)
- CDK14 (cyclin dependent kinase 14)
- PTPRG (protein tyrosine phosphatase receptor type G)
- ATXN1 (ataxin 1)
- UBE2E2 (ubiquitin conjugating enzyme E2 E2)
- RASSF8 (Ras association domain family member 8)
- IGFBP4 (insulin like growth factor binding protein 4)
- CALD1 (caldesmon 1)
- SMURF2 (SMAD specific E3 ubiquitin protein ligase 2)
- BCAT1 (branched chain amino acid transaminase 1)
- CAPN2 (calpain 2)
- PLEKHA5 (pleckstrin homology domain containing A5)
- LIMCH1 (LIM and calponin homology domains 1)
- DIAPH3 (diaphanous related formin 3)
- SH3RF3 (SH3 domain containing ring finger 3)
- SAMD4A (sterile alpha motif domain containing 4A)
- ST3GAL3 (ST3 beta-galactoside alpha-2,3-sialyltransferase 3)
- MBD5 (methyl-CpG binding domain protein 5)
- ACTN4 (actinin alpha 4)
- ASAP1 (ArfGAP with SH3 domain, ankyrin repeat and PH domain 1)
- RIN2 (Ras and Rab interactor 2)
- TPM1 (tropomyosin 1)
- TRIO (trio Rho guanine nucleotide exchange factor)
- FLNB (filamin B)
- NCOR2 (nuclear receptor corepressor 2)
- KIRREL3 (kirre like nephrin family adhesion molecule 3)
- P4HB (prolyl 4-hydroxylase subunit beta)
- SETD5 (SET domain containing 5)
- ACTN1 (actinin alpha 1)
- ABLIM3 (actin binding LIM protein family member 3)
- PMEPA1 (prostate transmembrane protein, androgen induced 1)
- NF1 (neurofibromin 1)
- PLS3 (plastin 3)
- ERGIC1 (endoplasmic reticulum-golgi intermediate compartment 1)
- ETV6 (ETS variant transcription factor 6)
- WDFY2 (WD repeat and FYVE domain containing 2)
- RTN4 (reticulon 4)
- DNER (delta/notch like EGF repeat containing)
